Organism: Rattus norvegicus
Source: Enrichr library TG GATES 2020
Set type: genes differentially expressed in rat or human cells and tissues after a compound
Resource: https://toxico.nibiohn.go.jp/english/

Genes (180):
Abcc3, Abcd3, Abcg5, Abcg8, Acbd4, Acot2, Acp3, Adgrg2, Adh1c, Adora1, Afmid, Ago1, Agpat3, Ahsp, Aig1, Akr1c12, Aldh1a1, Aldh1b1, Anxa2, Anxa4, Aoc1, App, Aqp7, Asah1, B4galt5,
Bcl2l11, Ca2, Ca3, Calcrl, Ccdc68, Cd163, Cd276, Cd63, Cidea, Clec2d2l2, Clec4a2, Clec9a, Cpa3, Cpsf6, Cryab, Csad, Cstpp1, Ctla2a, Cxadr, Cyp17a1, Cyp3a9, Cyp4a8, Cyria, Dab1, Dpp7,
Dpt, Dusp7, Echdc1, Edil3, Epcam, Esrrg, Fabp4, Fabp5, Fam151b, Gadd45g, Galnt1, Gck, GM13377, Gnai3, Gpatch4, Gpm6a, Gpnmb, Gpr68, Gpt2, Gria3, Gstm3, H6pd, Hes6, Hmgcr, Hsd17b6,
Hsd17b7, Hspb1, Il33, Ildr2, Irs3, Isyna1, Kdelr3, Krt19, Lcn2, Lgals2, Lin7a, Lmo7, LOC100912602, LOC102549942, LOC102552343, LOC102554026, LOC134484068, Lrp3, Mcpt1, Mfge8, Mmd2, Mpdz, Msh3, Msmo1, Mt2,
Mup4l1, Nfe2, Nipal2, Nlk, Nnmt, Npdc1, Nrg1, Nupr1, Obp3, Olr59, P2rx4, Pard3, Pip4p2, Pkia, Pla1a, Pla2g12a, Plcxd2, Plin2, Poteml2, Ppl, Ppp2r2a, Prnp, Procr, Prps2, PRSS43,
Prss8, Pspc1, Ptprj, R3hdm2, Raph1, Rbbp6, Rbp7, Rcan2, Rhobtb1, Rhoc, Rps27l, Rtn4, Sbspon, Serpina7, Serpinb1a, Slc22a8, Slc34a2, Slc39a4, Slc46a1, Slc4a1, Slc6a6, Slc6a9, Slco1a6, Smarca2, Smpdl3b,
Sri, Stac3, Stambpl1, Sync, Syne2, Tceal1, Tent4a, Tent5c, Thnsl1, Thoc5, Tkfc, Tmbim7, Tmem150c, Tmem184c, Tor3a, Trak1, Trim25, Tsku, Tspan13, Tspan8, Tsx, Tyro3, Ugt2b1, Vamp7, Vnn1,
Yeats4, Zfp212, Zfp593, Zfp703, Znrf1

Set: 7d COL
